Organism: Homo sapiens
Source: Harmonizome dataset LINCS L1000 CMAP Signatures of Differentially Expressed Genes for Small Molecules
Set type: small molecule perturbation
Association: gene-small molecule associations by differential expression of gene following small molecule perturbation
Measurement: gene expression by L1000 assay

Increased expression (67):
1060P11.3, ABCC4, AQP9, ARPP19, ARPP21, ATP6V0B, CCL20, CHI3L1, CHN1, COL3A1, CST7, CTSZ, CXCL8, DNAJB9, DUSP2, EGR1, ENPP2, EREG, FASTKD5, FKBP11, FKBP1A, FOS, GADD45A, GPNMB, GUCY1A1,
GUK1, H1-2, H2AC6, H2BC12, H2BC12L, H2BC5, H2BC7, HP, HSP90B1, HSPA13, HSPA1A, IER3, IFI30, IFITM3, IGKV4-1, IL1RN, LYZ, MBP, MXI1, MYC, PLK2, PLVAP, PRNP, PRR7, RASGRP1,
REEP5, S100A2, SDC2, SELENOP, SERPINB2, SERPINF1, SERPINI1, SLC1A3, SLC7A11, SPON2, TCF4, THBS1, THY1, TIMM22, TRAC, TRD, VEGFA

Decreased expression (38):
SCNN1A NT5E NMI CDC25B AMIGO2 ZDHHC13 IGFBP6 SORBS3 CAST ELF3 ABLIM1 CAPN6 CD24 NR2F2 TRIM16 DLK1 LGALS3BP ADGRG6 SOX4 TPD52L1 PIP5K1B SFRP1 ERBB2 SPINT2 SGCE
PCYOX1L TP53 NRN1 SPTBN1 RARRES1 ADIRF ZNF185 DMD NEDD9 MAPK13 TNS3 GSTP1 SRPX

Gene set: BRD-A60245366_AS-601245_BT20_24_h_3.33_um
